# LJP006 BT20 3H-AZD-5438-1.11

Organism: Homo sapiens
Source: Enrichr library LINCS L1000 Chem Pert
Set type: genes differentially expressed after treatment with a drug or compound
Resource: https://clue.io/

Up-regulated or higher (24):
- LTB (lymphotoxin beta)
- AKR7A2 (aldo-keto reductase family 7 member A2)
- APOB (apolipoprotein B)
- FKBP1B (FKBP prolyl isomerase 1B)
- SH3BGRL (SH3 domain binding glutamate rich protein like)
- SRGN (serglycin)
- PLA2G2A (phospholipase A2 group IIA)
- CRABP2 (cellular retinoic acid binding protein 2)
- SDC2 (syndecan 2)
- NT5E (5'-nucleotidase ecto)
- FHL1 (four and a half LIM domains 1)
- GPC3 (glypican 3)
- TMEM158 (transmembrane protein 158)
- TMSB15A (thymosin beta 15A)
- IGFBP2 (insulin like growth factor binding protein 2)
- ALCAM (activated leukocyte cell adhesion molecule)
- CD52 (CD52 molecule)
- SST (somatostatin)
- CIAO3 (cytosolic iron-sulfur assembly component 3)
- TUSC3 (tumor suppressor candidate 3)
- GPNMB (glycoprotein nmb)
- STEAP1 (STEAP family member 1)
- MAOA (monoamine oxidase A)
- FKBP1A (FKBP prolyl isomerase 1A)

Down-regulated or lower (13):
AURKA, CCL4, CCNF, CDC25A, CDKN1B, EIF5, GSTT1, LTF, NPY1R, PLK2, PPFIBP2, SCGB2A2, SORL1
